Organism: Homo sapiens
Source: Enrichr library Sciplex Drug Perturbation Signatures 2025
Set type: genes differentially expressed after treatment with a drug or compound
Resource: https://jaspar.elixir.no/

Up-regulated or higher (499):
SMARCC2 TENM3 TTC7B NAP1L4 PJA2 TAX1BP1 IFT88 ULK4 STK24 FRS2 RAB3D FKBP4 CALM1 ABHD2 ABCC5 IER3 ESR1 FAM133B SFXN2 EPB41L5 PTPN13 UST AVEN ZFYVE16 GCN1
SHISA9 VSIG10 VTA1 BRAF KIAA1191 VPS45 MAN2A1 UBE2E2 PRPF40A RPS4X SLC11A2 PATJ DNAJC5 MAN1A1 CD24 ABHD11 ENPP1 EMP2 NCKAP1 COL18A1 STK4 RCOR1 ARRDC1 PDLIM5 PLEC
COBLL1 CINP LDOC1 GLG1 SLC35E1 PPP1R15B MYO5C UPK2 YIPF5 SNW1 CERS2 PCLO PABPC1 SLMAP CCDC186 ATXN3 SQSTM1 KAZN COX6B1 TCEAL4 WIPF1 STC2 MBD5 PIEZO1 DNPEP
BPTF ARID2 NRCAM FHIP1A SRGAP1 DCUN1D4 FRMD5 ITM2C FOXN3 PLXDC2 JMJD1C CCSER1 GOLGA3 SLC16A2 SLC39A6 FOSL2 ATG13 NIPAL2 FBXL17 ZMIZ1 HELZ2 EXOC4 MYOF GSE1 METRNL
TAF7 INTS2 RHPN2 SPECC1 SKAP2 SCAMP2 ZDHHC20 OPHN1 NELFA CD9 RAI1 CCZ1B ATP6V0E1 RPL14 PSD3 MBTPS1 LARGE1 NXNL2 CCN5 CRYBG1 BICD1 CWF19L1 PLXND1 CCNY SEPTIN6
BCAS1 CUX1 ADAR BLVRB UBAP1 EPHA6 G3BP1 EP400 GPER1 CELSR2 GOLGB1 KDM2A HMGN3 RXRA ARHGAP24 STARD13 PHACTR4 SULT2B1 SLC25A25 SKIC3 PICALM SLC26A2 SBNO2 RTN4RL1 TAOK3
ARHGAP10 TM7SF2 TNRC18 KPNA6 RMDN1 TBC1D9 NCKAP5 SERINC3 NHERF1 HOMER2 RALGAPA1 ZKSCAN1 SAMD12 SEZ6L2 PPP2R2A ZBTB1 GPRC5A NBEAL1 ATRN AP3B1 GSTM3 PTMA FASN SLC24A3 TRIM24
ESYT2 SCD CLDN4 LMBR1 OLA1 GOLGA2 APPBP2 DUSP16 DNAJB6 HNRNPU NPHP3 CXXC5 DIP2C ZNF75D SIAH2 ATP13A3 RAB31 TOP6BL SMIM14 IGFBP5 TRERF1 RCC1 DNAAF9 NCAM2 TMEM64
RSPH3 TMTC2 NR2C2 MACROD2 CSNK1G1 KRT10 CUTA EIF2B3 SDC4 MALRD1 FREM2 CALCR XBP1 WDR59 PGR CNKSR3 DOCK5 ZNF217 CAND1 LPGAT1 HLA-E DIAPH2 HEBP2 UGCG FOXJ3
CDH18 UBE2B PRRC1 PIP4K2A TBC1D22A SGMS1 PREX1 PFDN4 GNGT1 VGLL4 DCTN1 DPY19L3 RABGAP1L RPL11 BARD1 CTNND2 SSR1 MDM4 HECTD1 TMEM178B ANKRD17 CCNT2 EMCN LYPD6 SLC38A1
TMED8 NUFIP2 KYNU UBE2N MB21D2 HS3ST3A1 DEPTOR LDB2 PEDS1 SH3BP5 SLC7A2 SEC14L1 ERBB4 CCDC148 GCC2 ROCK1 CLDN3 CTSA PRRC2C RICTOR SLC9A2 HIP1 SIK3 XRN1 CABIN1
RTN3 BCAS3 GATA3 MMAB SCUBE2 PCF11 LRRFIP2 TOR1AIP2 RUSF1 PKN2 BAG3 CENATAC SYTL4 RPL37A HIVEP3 TPM1 IQANK1 PTPN21 AHCYL2 NRG3 MAVS ABL1 TADA3 FBXW4 UBE4B
NPEPPS ZNF148 BBS9 ADCY1 UTRN DMXL1 LLGL2 HMCN1 EDRF1 MAP4K3 LAMP2 TTC17 SPATA17 SLC25A17 ATRNL1 CASP8 SYCP2 NECAB1 UBE2Z PEX11A GPR137C AOPEP POGK ZMYND11 PCCA
ROCK2 B3GALNT2 CREB3L2 RNF150 ANK3 CCDC7 NSFL1C RBL2 PERP TBC1D5 TBX2 SLF2 RHOBTB3 CSNK1A1 CLU LRMDA ZNF609 CA2 KCNK6 KHDRBS1 STX16 SERINC1 ABCA10 R3HDM2 AK1
NR2F2 NAV1 NUP107 DSTYK MAPK1IP1L EPC1 LRRFIP1 LRBA ABHD3 EEF2 WASHC4 HECTD4 TTC28 AKAP9 CDC42SE2 DSCAM MMP16 BCAS4 GPR160 NUCB2 ENSA ZNF629 GIT2 ZFPL1 ARL3
COMMD1 SERF2 ELAPOR1 TMEM18 CFLAR MTDH LTBP1 OVOL2 CLIP1 SIPA1L1 NPNT AHNAK ZMYND8 TRPS1 NT5DC1 NMD3 LHFPL2 TOB1 TRIM56 ATG10 N4BP1 DCDC2 GPC6 PRR14L UBR3
NDUFA13 IRF3 RABEP2 NRBP1 STRN3 RHOB CDC5L UBE2D3 SLC75A1 CERS6 HSDL2 MLLT10 TOB2 RPRD1B MORF4L2 ZNF804B NUP153 POLR2A RAB22A ANO10 PARD3B PLXNA4 TTC3 TMEM131 COP1
PPDPF QRICH1 PRLR HEATR6 PTPRF ZNF7 ANKRD28 CATSPERG CAPN1 IMMP2L YTHDF1 MED13L ARFGEF1 RBMX GLCCI1 FLNB KMT5B ALCAM ATP6V1G1 MAPT PPP1CB NQO1 ACSS3 VPS13B EIF1
RAB3GAP1 IGFBP4 GSPT1 LASP1 DHX40 ARSG TXNIP CHD3 LGALS3 USP33 RNASE3 CASP8AP2 VPS13C METTL25 BAZ2B ZNF644 RPL37 PTK2 NLN EIF2AK3 GOLGA4 TNRC6B XYLT1 CSTPP1 EP300
RERG TASP1 C2CD3 SLC25A29 SACK1B STX4 HSPB1 DHX36 TPM3 TMEM164 BCL2 ECPAS GREB1 LMNA ELP2 DBI KDELR1 EPHA7 ABCB9 UBN2 ARIH1 MLPH VAV3 MED15

Down-regulated or lower (499):
ABCA12, ABCC1, ABCC3, ABL2, ABR, ADAM17, ADAM9, ADAMTS19, ADGRG6, AGAP1, AGAP3, AHI1, ANKRD11, ANKS1A, APBB2, APRT, AREG, ARHGAP26, ARHGAP35, ARID4A, ARID4B, ARL15, ARRB1, ASCC2, ASCC3,
ASH1L, ASPM, ASXL2, ATAD2, ATP1A4, ATP2B1, ATXN2, AURKA, BASP1, BAZ2A, BICDL1, BIRC6, BLTP2, BMP7, BRCA2, BRD2, BRI3BP, BRIP1, BRK1, BSG, BTBD7, C1QTNF6, CA12, CA4, CAAP1,
CACNA1C, CADPS2, CALR, CAMK1D, CAMKMT, CANX, CAPN8, CAPZB, CARMIL1, CASK, CCDC57, CCDC6, CCND1, CCNF, CCNI, CD151, CD81, CDC27, CDC37, CDC42, CDC42BPB, CDIPT, CDK17, CDK19, CDK8,
CENPB, CENPF, CENPP, CHD9, CKAP5, CNBP, COA1, COL4A5, COL5A1, COX4I1, CPA6, CPSF1, CSE1L, CST3, CTNNA1, CTSD, CUEDC1, CYBA, CYRIB, DAAM1, DBF4, DCAF7, DDX46, DDX6, DENND1A,
DENR, DERL1, DHDDS, DHRS7B, DHTKD1, DIAPH1, DIDO1, DIP2B, DLC1, DLGAP4, DLGAP5, DMGDH, DNAJC1, DNAJC11, DNM2, DNMBP, DPM1, DSPP, DST, DYRK1A, ECE1, EEA1, EEF1D, EIF3H, ENAH,
EPHA4, ERRFI1, ESRP1, ETV6, EVL, EXOC6, EYA2, EZH2, FAM168B, FANCC, FANCD2, FANCI, FDPS, FGD4, FLNA, FN1, FNDC3B, FOCAD, FOXP1, GALNT10, GALNT15, GAREM1, GATAD2A, GATAD2B, GDI2,
GIPC1, GLRX3, GNAQ, GNAS, GPATCH8, GPR137, GRB2, GSK3B, GTF2IRD1, HDAC1, HDAC2, HECW2, HELLS, HIF1A, HNRNPA2B1, HNRNPLL, HSD17B12, HSP90AB1, HSP90B1, HSPA8, ICA1, IFI27, IFI6, IGF1R, INO80,
INPP4B, ISG15, ITCH, ITGB4, ITGB5, ITGB6, KDELR2, KDM3B, KDM5B, KDM6A, KIAA1217, KIF2A, KIF4A, KNL1, KRIT1, KRT19, KRT8, KRT80, LAPTM4A, LCOR, LGALS3BP, LOC112694756, LPP, LRIF1, LRP10,
LRP1B, LRP8, LRPAP1, LSG1, LSM14A, LY6E, MAML3, MAP3K1, MAP3K20, MAP3K3, MAP3K5, MAP3K7, MAPKAP1, MAST4, MBD4, MBTD1, MCCC2, MDGA2, MED27, METTL16, MGP, MIDEAS, MKI67, MLEC, MLH1,
MLLT3, MLXIP, MON2, MREG, MRPL13, MRPS21, MRTFB, MSH2, MSI2, MTSS1, MYCBP2, MYO10, MYO1B, MYO1E, MYO5A, N4BP2L2, NAALADL2, NALF1, NAP1L1, NARS2, NCAPD2, NCOA3, NCOA6, NDUFAF6, NEBL,
NECTIN2, NFAT5, NFKB1, NHP2, NHSL1, NIBAN2, NPAS3, NPC1, NPDC1, NPRL3, NR3C1, NR6A1, NRF1, NSD2, NT5C2, NTN1, NUP160, NUP205, P4HB, PACS1, PALLD, PARD3, PAWR, PBX3, PCMT1,
PCSK6, PDCD4, PDE7A, PDIA3, PDXK, PFKFB3, PHLPP2, PHTF2, PIK3CB, PIP5K1A, PITPNA, PKM, PLCB1, PLCD3, PLEKHH2, PLK2, PMEPA1, POLA1, POLR1A, POLR2L, PPCDC, PPIB, PPIG, PPP1R12A, PPP2R5C,
PPP2R5E, PPP3CA, PPP6R2, PPP6R3, PRICKLE2, PRKCA, PRKCE, PRKDC, PRP4K, PRR11, PRRC2B, PSMA7, PSMD1, PTPRE, PTPRK, PTRH2, PTTG1IP, PUS7, PYGB, R3HDM1, RAB14, RAB7A, RACK1, RAD51B, RANBP17,
RAP1B, RASSF8, RBMS1, RBPMS, RDH11, REV3L, RFWD3, RGS3, RGS6, RLF, RNASE12, RNF149, RNF216, RPL15, RPL18, RPL28, RPL30, RPL31, RPL36A, RPL38, RPL5, RPL7A, RPLP0, RPLP1, RPS11,
RPS12, RPS14, RPS17, RPS18, RPS21, RPS27, RPS27A, RPS3, RPS6, RPS6KA3, RPS6KB1, RRM2, RSF1, RTN4, RUNX1, S100A10, SDC1, SDK1, SEC11A, SECISBP2L, SEMA3C, SENP5, SEPTIN7, SEPTIN9, SERBP1,
SERPINA3, SET, SETD5, SF3B3, SFPQ, SGCG, SGO2, SH3BGRL, SHPRH, SIDT1, SLC12A2, SLC1A5, SLC25A21, SLC31A1, SLC44A2, SLC4A7, SLC7A1, SLC9A7, SMAD3, SMURF1, SMYD3, SND1, SNRPD2, SNX1, SPG7,
SPIRE1, SPRED2, SPTBN1, SPTSSB, SRP54, SRRM2, SSH2, SSR4, STAT1, STAT3, STAU1, STRBP, SUCO, SULF2, SUPT6H, SYNCRIP, SYTL2, TACC3, TAF15, TAF3, TANC1, TANC2, TBC1D16, TBC1D8, TBCE,
TBL1X, TBL1XR1, TCF25, TCF7L2, TEAD1, TET2, TFF1, TGFB1, TGFB2, TGOLN2, THADA, THOC2, THRB, TIAM1, TLK1, TMEM150C, TMEM245, TNFRSF21, TNRC6A, TOM1L2, TOP2A, TPD52, TPR, TRA2A, TRA2B,
TRAF3, TRAM1, TRAPPC9, TRIM33, TSPAN14, TTF2, TUBA1B, TUBB, TUBD1, UBAP2, UBB, UBC, UBE2K, UBL3, UBP1, UBR5, UBTF, UPF2, USP3, USP32, USP6NL, UTP4, VAV2, VMP1, VPS72,
VTI1A, WASL, WDR20, WDR62, WWC1, WWOX, XIAP, XPO1, XPO5, XPOT, XRCC6, YARS1, YWHAE, YWHAZ, YY1, ZFAND3, ZFAND6, ZFP36L2, ZFR, ZNF292, ZNF367, ZNF638, ZSWIM6, ZZEF1

Gene set: MCF7 AC480 1ΜM 24H
